Set: CRCGN016_MCF10A.WT.HP_24H:J05
Species: Homo sapiens
Database: Harmonizome dataset Carcinogenome Chemical Perturbation Carcinogenicity Signatures
Description: dioxane 34.33 um perturbation at 24 h in MCF10A.WT.HP (Carcinogenome)
Set type: small molecule perturbation
Association: gene-small molecule perturbation associations by differential expression of gene following small molecule perturbation
Measurement: gene expression by L1000 assay

Increased expression (14):
- AGR2 (anterior gradient 2, protein disulphide isomerase family member)
- ABCC5 (ATP binding cassette subfamily C member 5)
- STAP2 (signal transducing adaptor family member 2)
- COMP (cartilage oligomeric matrix protein)
- ST6GALNAC2 (ST6 N-acetylgalactosaminide alpha-2,6-sialyltransferase 2)
- CFAP20 (cilia and flagella associated protein 20)
- GARRE1 (granule associated Rac and RHOG effector 1)
- TMEM231 (transmembrane protein 231)
- BACE2 (beta-secretase 2)
- NAE1 (NEDD8 activating enzyme E1 subunit 1)
- TXNL4B (thioredoxin like 4B)
- CFAP298 (cilia and flagella associated protein 298)
- DCPS (decapping enzyme, scavenger)
- IFT88 (intraflagellar transport 88)

Decreased expression (120):
- DNAJA3 (DnaJ heat shock protein family (Hsp40) member A3)
- KRT14 (keratin 14)
- GDF15 (growth differentiation factor 15)
- CCDC86 (coiled-coil domain containing 86)
- TIMM9 (translocase of inner mitochondrial membrane 9)
- PAM16 (presequence translocase associated motor 16)
- BASP1 (brain abundant membrane attached signal protein 1)
- MGRN1 (mahogunin ring finger 1)
- NUP88 (nucleoporin 88)
- CDKL2 (cyclin dependent kinase like 2)
- RRH (retinal pigment epithelium-derived rhodopsin homolog)
- CLEC16A (C-type lectin domain containing 16A)
- CTNNA3 (catenin alpha 3)
- EIF2D (eukaryotic translation initiation factor 2D)
- PARD6B (par-6 family cell polarity regulator beta)
- PLA2G3 (phospholipase A2 group III)
- CBX2 (chromobox 2)
- IFNA7 (interferon alpha 7)
- SEMA7A (semaphorin 7A (JohnMiltonHagen blood group))
- SCN5A (sodium voltage-gated channel alpha subunit 5)
- LHX3 (LIM homeobox 3)
- ALLC (allantoicase)
- FHIT (fragile histidine triad diadenosine triphosphatase)
- RIPPLY3 (ripply transcriptional repressor 3)
- DTX4 (deltex E3 ubiquitin ligase 4)
- WNT11 (Wnt family member 11)
- ARID4B (AT-rich interaction domain 4B)
- DNASE1L2 (deoxyribonuclease 1 like 2)
- SUPV3L1 (Suv3 like RNA helicase)
- ACTR10 (actin related protein 10)
- SLC14A2 (solute carrier family 14 member 2)
- HKDC1 (hexokinase domain containing 1)
- NALF2 (NALCN channel auxiliary factor 2)
- FRMD1 (FERM domain containing 1)
- MTNR1A (melatonin receptor 1A)
- SLC13A4 (solute carrier family 13 member 4)
- OR1D2 (olfactory receptor family 1 subfamily D member 2)
- CETN1 (centrin 1)
- RNF208 (ring finger protein 208)
- ZBTB7B (zinc finger and BTB domain containing 7B)
- OR1E1 (olfactory receptor family 1 subfamily E member 1)
- MS4A5 (membrane spanning 4-domains A5)
- GML (glycosylphosphatidylinositol anchored molecule like)
- ALOX12B (arachidonate 12-lipoxygenase, 12R type)
- HLA-DOB (major histocompatibility complex, class II, DO beta)
- MT1X (metallothionein 1X)
- SPMAP2 (sperm microtubule associated protein 2)
- SZT2 (SZT2 subunit of KICSTOR complex)
- CHRM2 (cholinergic receptor muscarinic 2)
- PGM5 (phosphoglucomutase 5)
- PRKG2 (protein kinase cGMP-dependent 2)
- FLRT1 (fibronectin leucine rich transmembrane protein 1)
- ARHGEF38 (Rho guanine nucleotide exchange factor 38)
- TDRD1 (tudor domain containing 1)
- OR5I1 (olfactory receptor family 5 subfamily I member 1)
- LRRC8D (leucine rich repeat containing 8 VRAC subunit D)
- TMC7 (transmembrane channel like 7)
- PPP1R17 (protein phosphatase 1 regulatory subunit 17)
- NEO1 (neogenin 1)
- LMO3 (LIM domain only 3)
- IFNA21 (interferon alpha 21)
- PRRG3 (proline rich and Gla domain 3)
- PGLYRP4 (peptidoglycan recognition protein 4)
- MLST8 (MTOR associated protein MLST8)
- CA6 (carbonic anhydrase 6)
- OR10C1 (olfactory receptor family 10 subfamily C member 1)
- BCAM (basal cell adhesion molecule (Lutheran blood group))
- GFRA4 (GDNF family receptor alpha 4)
- ACKR2 (atypical chemokine receptor 2)
- SCN3A (sodium voltage-gated channel alpha subunit 3)
- SP140 (SP140 nuclear body protein)
- CHRM5 (cholinergic receptor muscarinic 5)
- PSG3 (pregnancy specific beta-1-glycoprotein 3)
- GPR52 (G protein-coupled receptor 52)
- AMHR2 (anti-Mullerian hormone receptor type 2)
- GJB4 (gap junction protein beta 4)
- PSG6 (pregnancy specific beta-1-glycoprotein 6)
- RFPL2 (ret finger protein like 2)
- SLC22A13 (solute carrier family 22 member 13)
- HAVCR1 (hepatitis A virus cellular receptor 1)
- CYP11B1 (cytochrome P450 family 11 subfamily B member 1)
- HMOX2 (heme oxygenase 2)
- LCE2B (late cornified envelope 2B)
- FPGT-TNNI3K (FPGT-TNNI3K readthrough)
- ST7L (suppression of tumorigenicity 7 like)
- HOXB1 (homeobox B1)
- KRT12 (keratin 12)
- BICC1 (BicC family RNA binding protein 1)
- IL22RA1 (interleukin 22 receptor subunit alpha 1)
- N4BP3 (NEDD4 binding protein 3)
- RXRG (retinoid X receptor gamma)
- PTPN9 (protein tyrosine phosphatase non-receptor type 9)
- ERN1 (endoplasmic reticulum to nucleus signaling 1)
- ZFP91 (ZFP91 zinc finger protein, atypical E3 ubiquitin ligase)
- GUCY2D (guanylate cyclase 2D, retinal)
- FRAS1 (Fraser extracellular matrix complex subunit 1)
- NIPAL2 (NIPA like domain containing 2)
- GREB1L (GREB1 like retinoic acid receptor coactivator)
- KLHL11 (kelch like family member 11)
- CPLANE1 (ciliogenesis and planar polarity effector complex subunit 1)
- ZNF492 (zinc finger protein 492)
- ZMYM3 (zinc finger MYM-type containing 3)
- SHOX (SHOX homeobox)
- SCNN1D (sodium channel epithelial 1 subunit delta)
- GRIK3 (glutamate ionotropic receptor kainate type subunit 3)
- DRP2 (dystrophin related protein 2)
- CAPN15 (calpain 15)
- BPHL (biphenyl hydrolase like)
- GPR3 (G protein-coupled receptor 3)
- SETDB1 (SET domain bifurcated histone lysine methyltransferase 1)
- WDR4 (WDR4 tRNA N7-guanosine methyltransferase non-catalytic subunit)
- SH2D3C (SH2 domain containing 3C)
- SGCG (sarcoglycan gamma)
- ST8SIA3 (ST8 alpha-N-acetyl-neuraminide alpha-2,8-sialyltransferase 3)
- SCN10A (sodium voltage-gated channel alpha subunit 10)
- RSL1D1 (ribosomal L1 domain containing 1)
- EDA2R (ectodysplasin A2 receptor)
- GAST (gastrin)
- SLC22A17 (solute carrier family 22 member 17)
- PIGK (phosphatidylinositol glycan anchor biosynthesis class K)
